Gene list: CPC012 HA1E 6H-BRD-A43155244-10.0
Species: Homo sapiens
Database: Enrichr library LINCS L1000 Chem Pert
Set type: genes differentially expressed after treatment with a drug or compound
Resource: https://clue.io/

Up-regulated or higher (163):
ADAMTS7, ADCYAP1, ADH5, AFF1, AP2S1, APAF1, APOE, ARHGAP35, ARL6IP1, ATP2A3, ATP2C1, AURKA, BCL6, BMAL1, BTF3P11, C11orf71, C5, C6orf62, CA4, CACNB2, CALU, CCND1, CCND2, CD44, CEP104,
CEP76, CFH, CLCNKB, COPZ1, COPZ2, CTF1, DICER1, DLGAP2, DNMT1, DPF2, DTL, EI24, EID1, EN1, ENTREP3, EPOR, ESR1, ETF1, FBXO9, FERMT2, FOXC2, GAPDH, GRIK1, H2BC8, HAVCR1,
HDAC6, HSP90B1, HSPG2, HSPH1, HTR2C, HTR3A, HUNK, HUS1, IFT81, IGFALS, IL13RA1, IL16, IL17RC, IL27RA, IRF1, ITCH, ITGA2B, ITGB3, ITPR1, KCND3, KERA, KIF18B, KLHL26, KPNB1, LAP3,
LAX1, LDAH, LIN7A, LRPAP1, LRTM1, MARS1, MELK, MICALL1, MPZL1, MSX1, NEU2, NFIB, NOTCH1, NPEPL1, NPHP4, NPM1, NPR2, NQO2, NR0B1, NR0B2, NR4A2, NREP, NRIP3, ODR4, OGT,
P4HA2, PATJ, PBX1, PDIA5, PKLR, PLCB3, PLPBP, PLSCR2, PLXNB2, PMEPA1, PODNL1, PPP1R14B, PPP1R7, PRCP, PRDM2, PRNP, PRX, PTK2B, PTMA, RAD50, RASA1, RBM8A, REEP4, REEP5, RFX1,
RHOV, RPA1, RRAGA, RREB1, SERPINA6, SERPINB13, SFRP1, SIGLEC8, SLC27A3, SLC29A1, SOX11, SPICE1, SPIDR, TAF1A, TAPBPL, TBC1D1, TBC1D15, TBXA2R, TCP10L3, TCP11L1, TGFB2, TLL2, TMEM106C, TMEM97, UBE2C,
UTP14A, WASHC3, WNT7A, WSB2, XK, ZNF10, ZNF365, ZNF512B, ZNF586, ZNF646, ZNF821, ZNF83, ZNF862

Down-regulated or lower (68):
ABCC8, ABLIM1, ADCY2, AGK, AIMP2, AP3D1, ARHGAP25, ATF7IP, ATG3, ATP2B1, ATP6V0E2, ATXN7L1, BABAM2, BAX, BRD4, C2, CACNB1, CACTIN, CALM1, CASP3, CDH4, CENPM, CHD4, CHD7, CHST10,
CIB2, CREB1, CSH1, CSPG4, CSPG5, CWC25, CYP2A7, DDR1, DDX3X, DNAJC22, DNASE1L1, DYNC2LI1, EEF1D, EFCAB14, EGFR, EGOT, ELK1, FDFT1, FERMT2, FH, FXR1, GAP43, GATD3, GDPD5, GH1,
GPATCH8, ILK, JMJD6, LYN, LYRM1, MAPKAPK2, NCK2, PCM1, PIK3R4, PRKAR1A, PRKAR1B, PSMD9, PUM2, RAC2, ST3GAL5, TLR4, TOP2A, WDR26
